BA-60-RH02_10uM
Homo sapiens, Harmonizome dataset NIBR DRUG-seq U2OS MoA Box Gene Expression Profiles

Dose=10uM, 3-(4-(8-Amino-3-tert-butylimidazo(1,5-a)pyrazin-1-yl)naphthalen-1-yl)-1-(3-(trifluoromethyl)phenyl)urea, IRE1 RNase Allosteric Inhibitor targeting ERN1 (Novartis, 73425700)

Link: https://pubchem.ncbi.nlm.nih.gov/compound/73425700
Set type: drug perturbation
Association: gene-drug perturbation associations by differential expression of gene following drug perturbation
Measurement: gene expression by RNA-seq

Increased expression (107):
- CCNI (cyclin I)
- TAGLN (transgelin)
- CTSL (cathepsin L)
- ID3 (inhibitor of DNA binding 3)
- HCFC1R1 (host cell factor C1 regulator 1)
- SERF2 (small EDRK-rich factor 2)
- NNMT (nicotinamide N-methyltransferase)
- KRT17 (keratin 17)
- PEBP1 (phosphatidylethanolamine binding protein 1)
- GADD45B (growth arrest and DNA damage inducible beta)
- SMIM29 (small integral membrane protein 29)
- GSTM4 (glutathione S-transferase mu 4)
- INHBA (inhibin subunit beta A)
- S100A6 (S100 calcium binding protein A6)
- ACTN4 (actinin alpha 4)
- CXCL14 (C-X-C motif chemokine ligand 14)
- SOX4 (SRY-box transcription factor 4)
- CLMB (calcimembrin)
- PHGDH (phosphoglycerate dehydrogenase)
- SMARCC2 (SWI/SNF related BAF chromatin remodeling complex subunit C2)
- TSPO (translocator protein)
- NDUFAF3 (NADH:ubiquinone oxidoreductase complex assembly factor 3)
- LOXL1 (lysyl oxidase like 1)
- TMSB10 (thymosin beta 10)
- TXN2 (thioredoxin 2)
- MRPL13 (mitochondrial ribosomal protein L13)
- BMP4 (bone morphogenetic protein 4)
- CSRP1 (cysteine and glycine rich protein 1)
- MDK (midkine)
- MAGED2 (MAGE family member D2)
- LTB (lymphotoxin beta)
- FSCN1 (fascin actin-bundling protein 1)
- LY6E (lymphocyte antigen 6 family member E)
- TXNRD2 (thioredoxin reductase 2)
- MYL9 (myosin light chain 9)
- RPLP1 (ribosomal protein lateral stalk subunit P1)
- CD70 (CD70 molecule)
- TMEM158 (transmembrane protein 158)
- CDKN1C (cyclin dependent kinase inhibitor 1C)
- PRR11 (proline rich 11)
- CYB5R3 (cytochrome b5 reductase 3)
- STEAP3 (STEAP3 metalloreductase)
- RPS19 (ribosomal protein S19)
- MIMS2 (mitochondrial inner membrane structural 2)
- ETHE1 (ETHE1 persulfide dioxygenase)
- CMTM6 (CKLF like MARVEL transmembrane domain containing 6)
- ECH1 (enoyl-CoA hydratase 1)
- PRDX5 (peroxiredoxin 5)
- MFAP5 (microfibril associated protein 5)
- BAX (BCL2 associated X, apoptosis regulator)
- TRIOBP (TRIO and F-actin binding protein)
- GPX4 (glutathione peroxidase 4)
- LIMS2 (LIM zinc finger domain containing 2)
- ZCRB1 (zinc finger CCHC-type and RNA binding motif containing 1)
- CNFN (cornifelin)
- IDH2 (isocitrate dehydrogenase (NADP(+)) 2)
- ARL4C (ARF like GTPase 4C)
- EDN1 (endothelin 1)
- RACK1 (receptor for activated C kinase 1)
- MZT2A (mitotic spindle organizing protein 2A)
- SERPING1 (serpin family G member 1)
- C19orf33 (chromosome 19 open reading frame 33)
- TRIP6 (thyroid hormone receptor interactor 6)
- PHLDA3 (pleckstrin homology like domain family A member 3)
- DMKN (dermokine)
- TMEM223 (transmembrane protein 223)
- CST3 (cystatin C)
- FAM89B (family with sequence similarity 89 member B)
- DNPH1 (2'-deoxynucleoside 5'-phosphate N-hydrolase 1)
- C12orf57 (chromosome 12 open reading frame 57)
- MGST3 (microsomal glutathione S-transferase 3)
- MT1E (metallothionein 1E)
- HSPB1 (heat shock protein family B (small) member 1)
- GNAI2 (G protein subunit alpha i2)
- UNC119 (unc-119 lipid binding chaperone)
- PXDN (peroxidasin)
- THY1 (Thy-1 cell surface antigen)
- FGF9 (fibroblast growth factor 9)
- MPG (N-methylpurine DNA glycosylase)
- GRN (granulin precursor)
- RPL29 (ribosomal protein L29)
- RPL15 (ribosomal protein L15)
- LAYN (layilin)
- KRT8 (keratin 8)
- HDAC5 (histone deacetylase 5)
- RPL13A (ribosomal protein L13a)
- TCF7L2 (transcription factor 7 like 2)
- MZT2B (mitotic spindle organizing protein 2B)
- ITM2C (integral membrane protein 2C)
- C1orf198 (chromosome 1 open reading frame 198)
- FXYD6-FXYD2 (FXYD6-FXYD2 readthrough)
- SCNN1A (sodium channel epithelial 1 subunit alpha)
- WASF2 (WASP family member 2)
- MAP3K20 (mitogen-activated protein kinase kinase kinase 20)
- RPL37 (ribosomal protein L37)
- NME3 (NME/NM23 nucleoside diphosphate kinase 3)
- NME4 (NME/NM23 nucleoside diphosphate kinase 4)
- ID1 (inhibitor of DNA binding 1)
- MAP2K3 (mitogen-activated protein kinase kinase 3)
- CYFIP2 (cytoplasmic FMR1 interacting protein 2)
- GSTK1 (glutathione S-transferase kappa 1)
- NINJ1 (ninjurin 1)
- ZNF404 (zinc finger protein 404)
- RABAC1 (Rab acceptor 1)
- ABHD4 (abhydrolase domain containing 4, N-acyl phospholipase B)
- AK5 (adenylate kinase 5)
- VPS72 (vacuolar protein sorting 72 homolog)

Decreased expression (93):
RRM2, SLC25A21, DENR, SF3B6, RBM3, DHRS2, HMGA1, CDKN3, HSP90AB1, ZNF740, PRDX1, TPI1, EBNA1BP2, PSMD2, CCT2, PGK1, HNRNPDL, TFRC, KCNJ3, PSMC3, RAN, JPT1, COTL1, NME1, NPM1,
DNAJA1, PSMB1, HNRNPM, CNN3, SLC2A1, MAGED1, BNIP3, HRNR, CCT6A, DYNLL1, PRELID1, MCFD2, TGM2, MORF4L2, KIF5B, DIMT1, TXNL4A, APOLD1, IFNGR1, RANBP1, GTF2A2, CCT4, RBFOX2, BNIP2, SERTAD1,
YBX1, CERS6, CCT5, ERGIC2, SNU13, LDHB, DDX3X, SNX5, CYCS, DNAJC5, HNRNPA2B1, URGCP-MRPS24, SRSF3, RXYLT1, CCDC47, TUBA1C, EIF3I, PITPNB, PSMA1, MORF4L1, MFSD2B, EDARADD, XRCC6, MRFAP1, EFTUD2,
SHC1, TOP2A, PSMA3, PFKP, VAPA, COX7C, CLTC, ATP6V0B, CIAO2A, UQCRFS1, PTPN12, HNRNPD, ERH, NOP56, IPO4, TCP1, LRRC37B, MAGEA4
